Organism: Homo sapiens
Source: Enrichr library LINCS L1000 Chem Pert
Set type: genes differentially expressed after treatment with a drug or compound
Resource: https://clue.io/

Up-regulated or higher (66):
ACKR3 ADIRF AHNAK2 AKAP8L AMIGO2 ANXA4 ARG2 ASS1 BIK BST2 C1orf54 CDKN1C CFB CFH CLN5 COMP CREM CTSB DLK1 DNAJC12 EFNA1 F2RL1 FCGBP GDF15 GPX2
GREM1 HLA-E IFI27 IFITM1 IGFBP5 ISG15 JAG1 LGALS3BP LXN MDK MMP1 MVP MXRA5 NPDC1 NR4A2 PBXIP1 PEG3 PLA2G2A PMEPA1 PRNP RARRES1 REG1A SCD SCRG1 SERINC5
SERPINB6 SERPINE2 SPP1 SST STEAP1 SULF1 TCIM TF TFPI TGM2 TM4SF1 TNFRSF21 TSPAN31 VEGFA WASHC3 WFDC2

Down-regulated or lower (125):
- STMN1 (stathmin 1)
- TMPO (thymopoietin)
- LRIG1 (leucine rich repeats and immunoglobulin like domains 1)
- PARP2 (poly(ADP-ribose) polymerase 2)
- AUTS2 (activator of transcription and developmental regulator AUTS2)
- NEIL3 (nei like DNA glycosylase 3)
- GMNN (geminin DNA replication inhibitor)
- CLC (Charcot-Leyden crystal galectin)
- HJURP (Holliday junction recognition protein)
- NEK2 (NIMA related kinase 2)
- MYBL1 (MYB proto-oncogene like 1)
- KIF15 (kinesin family member 15)
- HMMR (hyaluronan mediated motility receptor)
- HMGB2 (high mobility group box 2)
- ACTN4 (actinin alpha 4)
- DEFA4 (defensin alpha 4)
- RRM1 (ribonucleotide reductase catalytic subunit M1)
- POLR3K (RNA polymerase III subunit K)
- SCGB2A2 (secretoglobin family 2A member 2)
- CDKN3 (cyclin dependent kinase inhibitor 3)
- UBE2C (ubiquitin conjugating enzyme E2 C)
- NUSAP1 (nucleolar and spindle associated protein 1)
- EGFR (epidermal growth factor receptor)
- BTG3 (BTG anti-proliferation factor 3)
- PBK (PDZ binding kinase)
- SPAG5 (sperm associated antigen 5)
- AURKB (aurora kinase B)
- PLK4 (polo like kinase 4)
- SHCBP1 (SHC binding and spindle associated 1)
- CEACAM8 (CEA cell adhesion molecule 8)
- ESPL1 (extra spindle pole bodies like 1, separase)
- NCAPH (non-SMC condensin I complex subunit H)
- CEP55 (centrosomal protein 55)
- DEPDC1 (DEP domain containing 1)
- SNRNP25 (small nuclear ribonucleoprotein U11/U12 subunit 25)
- RPIA (ribose 5-phosphate isomerase A)
- BUB1B (BUB1 mitotic checkpoint serine/threonine kinase B)
- UBE2S (ubiquitin conjugating enzyme E2 S)
- NCAPG (non-SMC condensin I complex subunit G)
- MCM4 (minichromosome maintenance complex component 4)
- CDC6 (cell division cycle 6)
- MKI67 (marker of proliferation Ki-67)
- S100A12 (S100 calcium binding protein A12)
- CAMP (cathelicidin antimicrobial peptide)
- LIG1 (DNA ligase 1)
- BASP1 (brain abundant membrane attached signal protein 1)
- SFRP1 (secreted frizzled related protein 1)
- SPC25 (SPC25 component of NDC80 kinetochore complex)
- ATAD2 (ATPase family AAA domain containing 2)
- EXO1 (exonuclease 1)
- NDC80 (NDC80 kinetochore complex component)
- CDCA8 (cell division cycle associated 8)
- TPX2 (TPX2 microtubule nucleation factor)
- EZH2 (enhancer of zeste 2 polycomb repressive complex 2 subunit)
- APOBEC3B (apolipoprotein B mRNA editing enzyme catalytic subunit 3B)
- KIF14 (kinesin family member 14)
- CENPF (centromere protein F)
- PTCH1 (patched 1)
- HELLS (helicase, lymphoid specific)
- DLGAP5 (DLG associated protein 5)
- FBXO5 (F-box protein 5)
- SCGB1D2 (secretoglobin family 1D member 2)
- ANXA3 (annexin A3)
- MYBL2 (MYB proto-oncogene like 2)
- SPDL1 (spindle apparatus coiled-coil protein 1)
- MAD2L1 (mitotic arrest deficient 2 like 1)
- S100A9 (S100 calcium binding protein A9)
- NCAPG2 (non-SMC condensin II complex subunit G2)
- MCM10 (minichromosome maintenance 10 replication initiation factor)
- H2AX (H2A.X variant histone)
- SMC2 (structural maintenance of chromosomes 2)
- ELANE (elastase, neutrophil expressed)
- KIFC1 (kinesin family member C1)
- CDC25A (cell division cycle 25A)
- CCNA2 (cyclin A2)
- CENPU (centromere protein U)
- PRC1 (protein regulator of cytokinesis 1)
- TACC3 (transforming acidic coiled-coil containing protein 3)
- FEN1 (flap structure-specific endonuclease 1)
- CCNF (cyclin F)
- HPGD (15-hydroxyprostaglandin dehydrogenase)
- DBF4 (DBF4-CDC7 kinase regulatory subunit)
- NSD2 (nuclear receptor binding SET domain protein 2)
- AURKA (aurora kinase A)
- TTK (TTK protein kinase)
- TOP2A (DNA topoisomerase II alpha)
- KIF23 (kinesin family member 23)
- CIT (citron rho-interacting serine/threonine kinase)
- CENPE (centromere protein E)
- GTSE1 (G2 and S-phase expressed 1)
- DTL (denticleless E3 ubiquitin protein ligase adapter)
- CCNE2 (cyclin E2)
- LMNB2 (lamin B2)
- CENPA (centromere protein A)
- BARD1 (BRCA1 associated RING domain 1)
- SMC4 (structural maintenance of chromosomes 4)
- MMP9 (matrix metallopeptidase 9)
- GPM6B (glycoprotein M6B)
- JADE1 (jade family PHD finger 1)
- RRM2 (ribonucleotide reductase regulatory subunit M2)
- PLK1 (polo like kinase 1)
- RPS11 (ribosomal protein S11)
- BIRC5 (baculoviral IAP repeat containing 5)
- LMNB1 (lamin B1)
- NCAPD2 (non-SMC condensin I complex subunit D2)
- KIF20A (kinesin family member 20A)
- NFIB (nuclear factor I B)
- KIF18B (kinesin family member 18B)
- CRISP3 (cysteine rich secretory protein 3)
- TMEM97 (transmembrane protein 97)
- FOXM1 (forkhead box M1)
- CDK1 (cyclin dependent kinase 1)
- RFC3 (replication factor C subunit 3)
- ANP32E (acidic nuclear phosphoprotein 32 family member E)
- NFATC3 (nuclear factor of activated T cells 3)
- KIF4A (kinesin family member 4A)
- MELK (maternal embryonic leucine zipper kinase)
- CDCA3 (cell division cycle associated 3)
- ASPM (assembly factor for spindle microtubules)
- KIF11 (kinesin family member 11)
- S100A8 (S100 calcium binding protein A8)
- YKT6 (YKT6 vesicular SNARE protein)
- RACGAP1 (Rac GTPase activating protein 1)
- BUB1 (BUB1 mitotic checkpoint serine/threonine kinase)
- HNRNPH3 (heterogeneous nuclear ribonucleoprotein H3)

Gene set: LJP006 A375 24H-palbociclib-3.33
